cefoxitin
Homo sapiens, DSigDB

Evidence: expression signature from Connectivity Map microarrays

Down in HL60 cells (12):
CCNE2 CELF1 DHX9 LRBA LRIG2 SCAMP1 SKI TNFRSF10B UBE3B VAMP4 WWOX ZNF696

Up in HL60 cells (171):
MIR622, NAG18, ABCB4, ADAM3A, CEACAM1, AKAP17A, VNN1, SPATA1, ZNF81, SNORD102, GTF2A1, OMD, AZGP1, XCL1, SOX5P1, IGHG1, RBPMS, GTPBP1, SPANXB1, ZNF415, IGHV4-31, ARHGEF10, SMURF1, POLH, MAGI2,
LRTM1, IGHM, SIGLEC8, AFDN, TEF, SPAG8, LOC100996761, IGHG2, SPSB1, TNP2, CD6, SNORA27, DSPP, FLT3LG, GRM8, JUP, NF2, PRMT2, KCNJ13, SMARCE1P2, RAB27B, COPG2IT1, ZC3H7B, FOXA2, HAB1,
NPAS1, PDX1, HTR7P1, PTGER3, RPL21, LAMB4, TIGD6, ZNF385D, TSSK2, SPANXD, RPL21P28, HOXA6, SMR3B, BRAP, DMP1, FRMD4B, SPTLC3, CALD1, TMPRSS4, UTP14A, CPN2, EEA1, SLC11A1, LOC57399, LOC100996724,
BCL2L1, SIX3, PDE4DIP, ADCY8, MAB21L2, KHDRBS2, LOC100506282, ADAMTS2, CYP2U1, KCNQ1OT1, HOXD10, SP100, ST14, SERINC2, VPS16, KYNU, PBOV1, SCT, HMGB1P17, ITGA3, KRT17, DNAJB12, LILRB2, DLC1, GBP1,
ALPI, GABRA3, MUC5B, SLC35E3, XCL2, IFT74, NHERF2, GUCA2A, IL4, PRB1, TFAP2A, CDH6, PADI4, MYH3, LMF1, APOB, MAF, CORT, NRP2, SSX1, PAX8, PKD2L2, FST, PDAP1, COL4A3,
AAK1, KCNN3, DKK3, PBRM1, TFPI, KCND3, CLDN3, KIF1C, SETD2, ANG, TNNT3, NKX2-1, TJP3, ERVK3-2, SMARCA1, SCAND2P, CBARP, GTPBP4, TF, NRXN3, ABO, MAP1A, BFSP1, IL1RN, SYT5,
FGFR2, MLLT10P1, ZNF440, ZNF165, FHL1, MORC1, EBF2, ADRA1D, GPR4, CC2D1A, ABCB1, GABBR2, XYLB, ALDOAP2, NRG1, SPANXC, PLCH1, LOC653513, SPRR1A, FABP7, CEACAM7

Up in MCF7 cells (2):
- IFI6 (interferon alpha inducible protein 6)
- IFI27 (interferon alpha inducible protein 27)
